Screen: Cell-essential and growth restrictive genes in BC-5
Species: Homo sapiens
Database: BioGRID ORCS
Description: Genes with a significant Mageck neg score are cell essential in the Epstein-Barr virus (EBV) positive cell line BC-5|Genes with a significant Mageck pos score are growth restrictive in the Epstein-Barr virus (EBV) positive cell line BC-5
Cells: BC-5 (Primary Effusion Lymphoma Cell Line)
Setup: Timecourse, 14 Days
Phenotype: cell proliferation
Library: Brunello (human) (CRISPRn, knockout, Cas9)
Format: Pool, positive and negative selection
Genes scored: 18884
Analysis: MaGeCK
Hit criterion: Score.2 (FDR) < 0.05
Study: Manzano M (2018), PMID 30111820

Hits (400):
CCDC28A-AS1, RPL6, SPDYE6, HSPA5, RPL23A, RPS8, RPL19, CCND2, PSMB4, LUC7L3, SNRPD3, PSMA5, FAU, HIRA, SLC2A1, POLR2L, PSMA7, RPS18, RPS20, BUB3, ZNF626, 729574, RPS16, RPL17-C18orf32, PRPF19,
PLK1, NXF1, HSPA8, DDX23, UHRF1, RPL8, RPL13, IRF4, PIM2, PSMA4, DNA2, DPH3, RPLP2, HSPD1, RANGAP1, EEF1A1, ZCCHC8, NUTF2, RPP21, PHB1, ITPK1, SMU1, PRIM1, YARS2, UTP20,
CDK1, RPS6, RPL31, ATP7A, TAF6, NHP2, TAF4, EIF6, NIPBL, MCL1, RPS11, RPLP0, TICRR, VCP, PSMA6, ARPC4, GCN1, ATP5F1A, RPSA, RPA3, SETDB1, GNL3, TEDC1, NAA10, RPS19,
PPP4C, NOP56, GART, SAMM50, LSM12, LSM2, UBL5, SFPQ, IARS2, NPIPB3, TAF1C, TPI1, RPS10, DDX54, HMGCS1, ANAPC11, POLR3K, RPS17, DUT, ATP6V0B, TRMT112, MRPL57, GNB2, CDT1, PRMT1,
ATP6V0C, DDX27, RPS26, DOLK, EIF2S3, NOL10, RPS3A, LUC7L2, AFG3L2, PPP1R8, GPN1, RUVBL1, CHERP, LRRC37A, WASHC1, PEDS1, EIF4E, SBNO1, GBF1, PSMD12, MYC, DNAJC11, CHMP6, IMP3, RAD9A,
EP300, SNRPD2, NPIPB6, KPNB1, POLD2, MARCHF5, CFLAR, HSPE1, RPL10, SPDYE2B, PWP2, CEP85, TWNK, CCT7, HNRNPC, CENPW, TUBA1B, VARS1, ZCRB1, TAF6L, NAPA, PDCL, RPS9, FBL, PSMG3,
QARS1, CIAO2B, POLR2K, RNF113A, RPS24, EIF2B5, BIRC5, MED8, SF3A1, GNB1, CIAO1, RPL34, KARS1, RRM1, HARS1, EIF3D, EIF4A1, SPDYE2, DIMT1, UQCRC1, CAPZB, CTR9, AFG2B, ATP5F1D, MRPS18A,
SNRPF, SRSF1, RPL36, RPL27, ATF7IP, MCM2, MTREX, PRAMEF15, LIN9, PPP1R10, RPS29, DUX4, PHB2, NSL1, MCM5, GOLGA6L10, RPL37, PGAM1, MED19, TIMM29, TXN, BUD31, DHX33, SLC12A9, DDTL,
QRSL1, TIMELESS, PSMD3, XPO1, U2AF1, STT3B, ELOB, SRSF2, MDM2, COPE, TERF2, RPL7, DAD1, NOP16, EIF2AK4, GOLGA8K, WEE1, KIF11, EIF4A3, NAA30, EIF4G1, GTF3C3, HAUS5, FDX2, EIF2B4,
MTHFD1, USP39, SF3B5, TRRAP, LTO1, MEN1, RPL5, LSM4, PHAX, RPS15A, ZNHIT2, GNG5, SNIP1, GEMIN8, AQR, SLC7A6OS, KTI12, RPL24, SMARCD1, EIF2S2, PRMT5, CGB3, RPE, IPPK, GLRX5,
EMC6, PIK3CG, GOLGA6C, RPS27A, GNL3L, COASY, EARS2, RPRD1B, RBFA, SMC2, XPO5, POLR2I, MRPS34, ABCB7, EIF3CL, MAT2A, RPS27, ATP6V0D1, GFM1, SMNDC1, RPL26, DHFR, EEF2, POP1, PRPF38A,
CENPM, RPL32, WDR18, OR4F17, TRIR, HSD17B10, POP5, RPS4X, PCNA, RAD21, POLR3A, THOC5, PELP1, MRPS23, AP2S1, RPL35A, NUDT4, EXOSC9, MARS1, IPMK, NUP155, ALG1, TUT1, ARFRP1, AIRIM,
TRAPPC4, LSM7, MCM6, CCT4, BANF1, RPL21, DDX10, ZNG1E, SNRPD1, MRPL17, RPN2, TUBB, UBA52, CENATAC, AHCTF1, CIAO3, OGT, NBPF4, RPTOR, ATP5PD, SLC25A19, RPS14, SDHD, CYCS, CDCA8,
CMPK1, MRPS26, TAFAZZIN, EXOSC6, ECD, SMG1, RPS25, RPL18A, RPL35, HSCB, CFL1, NRF1, NMT1, RPS2, H2AC13, IL6ST, RACK1, FAM25C, MYBBP1A, GPN2, RPS5, SRP14, SNRPC, SLC35B1, PES1,
ALG13, SRRM2, SRSF7, TIMM10, DGCR8, WDR20, MAPK14, PPP1R15B, PREB, CHCHD1, CDK6, RPL9, DHX37, CDRT15P3, TUBG1, DDX20, NPIPA2, CLTC, TUFM, THOC3, GFER, RPS3, ATP1B3, LRRC37A3, CDC45,
PMF1-BGLAP, RPL12, GALNT13-AS1, PELI3, RFC2, ISY1, TRAPPC14, POLG2, CLSPN, SRP54, MRPS12, PRPF8, MRPL41, LRP10, KEAP1, TTI1, HUWE1, THRAP3, EIF2S1, WNK1, PAFAH1B1, NFS1, AKIRIN2, RPL30, MED11
